Organism: Mus musculus
Source: Enrichr library RNAseq Automatic GEO Signatures Mouse
Set type: genes differentially expressed between conditions of a GEO RNA-seq study

Up-regulated or higher (250):
A4gnt Abca9 Abcg1 Adam22 Adcy7 Aebp1 Ajap1 Akr1c12 Anxa3 Ap1s2 Apaf1 Apoe Arhgap18 Arhgap30 Arhgdib Atp8b4 B2m B4galnt3 BB114814 Bche Bcl3 Bhlhe40 Btg3 C3 C3ar1
C4bp C7 Calu Camk1d Camkk2 Casp1 Ccdc88a Ccl8 Ccn4 Cd14 Cd163 Cd180 Cd209f Cd226 Cd53 Cd74 Cd9 Cdc45 Cdcp3 Cep83 Cers6 Cfb Cldn2 Cpa3 Csf1r
Cst3 Ctsh Ctso Ctss Cxcl16 Cxcl2 Cyba Cybb Cyp2j6 Dab2 Dcn Ddx3y Dnaja1 Efhd2 Eif2s3y Emc2 Esp1 Evi2a F13a1 Faim2 Fam177a Fcgr3 Filip1l Fkbp11 Fkbp7
Fut4 Gadd45a Gadd45b Galns Galnt1 Gas7 Gdpd1 Gfm1 GM10719 Gm10936 Gm12837 Gm14452 Gm45140 Gm4791 Gm5731 Gm9142 Gmfg Gtf3c6 H2-D1 H2-K1 Hacd4 Hmbs Hmgn1 Hpgd Hsp90aa1
Hsp90b1 Hspb8 Hspd1 Id2 Ifit1bl1 Igf1 Ighv1-12 Ighv1-39 Ighv1-53 Ighv1-62-2 Ighv1-63 Ighv1-7 Ighv1-75 Ighv1-81 Ighv1-84 Igkv1-110 Igkv12-46 Igkv14-100 Igkv3-2 Igkv4-50 Igkv4-53 Igkv4-68 Igkv5-39 Igkv8-19 Ik
Il13ra1 Il7r Ino80c Isg20 Itgae Itgb2 Itprid1 Kctd12 Kdelr3 Klf4 Lair1 Lamc2 Laptm5 Lcn2 Lgalsl Lgmn Lsp1 Lyz1 Lyz2 Macc1 Maf Mafb Magoh Mboat1 Mcub
Me2 Mefv Morf4l2 Mpeg1 Mrc1 Ms4a4a Ms4a7 Msln Msmo1 Msr1 Mt1 Mug1 Myo5a Myocd Naip2 Ncapd2 Nfkb2 Nmnat3 Nolc1 Odc1 Pax1 Pcdh18 Pcyt1b Pdia3 Pdia4
Pglyrp1 Pik3ap1 Pip4k2a Pak1 Plpp1 Pltp Plxnc1 Pparg Ppif Prcp Ptpro Pmp22 Rab7b Rap2a Rcn1 Rdh16 Rell1 Retnla Rgs10 Rgs18 Rgs2 Rnasel Rnf180 Runx1t1 S100a10
Scgb1b10 Scgb1b6-ps Scgb2b28-ps Scgb2b33 Scgb2b4-ps Scgb2b6 Scn7a Selenok Selenop Serpinb11 Sirpa Skint3 Slamf7 Slc16a1 Slc25a13 Slc35a1 Slc4a10 Slco1a7 Slit3 Socs3 Sptssa St8sia1 Stk10 Stoml2 Stx7
Sval3 Tfrc Thbs1 Tirap Tlr2 Tlr7 Tlr8 Tmem14c Tmem184c Tmod3 Tpm4 Trak2 Trf Tuba1c Txndc17 Tyro3 Ugcg Vim Vsir Vwf Wfdc12 Wfdc17 Xlr4c Zeb2 Znf41-ps

Down-regulated or lower (250):
Clasrp, Erbb4, Cfap20dc, Otub2, P2rx3, GM21750, Dnaaf5, Dao, Il17rc, Agap1, Sox6, Calcoco1, Gm13736, Rbm38, Tmem38a, Nsun5, Syngr1, Lrrn4cl, Tmem154, Nck2, Adgrg1, Gigyf1, Ddx17, Gm12876, Zcchc14,
Gm18665, Map1lc3b, Zfp629, Camsap3, Hdac10, A330044P14RIK, Hivep3, Cryab, Cmya5, Wdr54, Slc6a20a, Scrn2, Dlc1, Pex11g, Gpld1, Fbxo31, Esp36, Dtymk, Ptchd4, Entpd3, Hp, Ppp1r3d, Clstn1, Nr2f6, Dixdc1,
Mical2, Tgif2, C2cd2, Arhgef28, Mesp1, Sorbs1, Gjd4, Tmem44, Ppp1r13b, Csrnp2, Wdfy2, GM42688, Yap1, Dexi, Per3, Coprs, Gm14226, Pex10, Phyh, Ankzf1, Mlh3, Nyx, Cars1, Acsm2, Brca2,
Ggnbp1, Cpsf4, Emcn, Pm20d1, Thop1, Eef1akmt3, Ctdsp2, Usp31, Pllp, Ulk1, Map3k4, Rab43, Drc3, Ddo, Igkv8-16, Slc22a5, Pex16, Ahcyl2, Ppp2r3d, N4bp2, Pan2, Lrfn4, Pard6g, H3c15, Gm21244,
Chst1, Slc38a7, Pkp4, Cacnb1, H3c14, Pomgnt1, Hipk2, Zfyve27, Zfand1, Prdm9, Uckl1, Ksr2, Dab2ip, Bahcc1, Smg5, Retreg2, GM10025, Rxra, Crot, Six2, Gm12875, Zmynd8, Tln2, Rpl28-ps1, Bcl7a,
Fn3krp, Eva1b, Enkd1, Nubpl, 3425401B19Rik, Tcta, Ak9, Kcna1, Ccdc141, Ctnnbip1, Spint1, Six4, Hyal1, Gm12926, Klhl22, GM21962, Bbs4, BC021767, Acp3, Jam3, Ppox, Nnat, Mucl2, Akr1b1, Teddm1b,
Sirt4, Gan, Gm4468, Ldb1, Tbc1d16, Zfp647, Esp3, Cd82, Sidt1, Rps23-ps1, Rabep2, Sptbn2, Slc44a2, Ccnd3, Elapor1, Ogg1, Aqp5, Gse1, Tcea3, Bcorl1, Mecom, Zfp518b, Rogdi, Zfp955b, Xrcc3,
Tnfrsf13c, Top3b, Clk3, Msantd2, Bbs9, Caap1, Cd8a, Sh3glb2, Stxbp2, 9430015G10Rik, Mrpl45, Saxo6, 2310034G01Rik, Ell, Fbp2, Gm42878, Rnf10, Bcr, Hdac11, Dnttip1, Faah, Dmpk, Adra1a, Ing4, Prkce,
Jmjd7, Neurl4, Epb41l1, Cep78, Erbb3, Ckap2l, Spock2, Gm15914, Aox1, Srgap3, Sema6c, Cpa6, Kansl2, H2ac19, Mov10, Cstf1, Coq8a, Ranbp17, Sesn3, Gm14443, Sntb1, Nlk, Blzf1, Slc9a7, Mast1,
Sfxn5, Tmc8, Rdh12, Slitrk6, Dock8, Cracr2b, Gstt3, Amigo1, Lrp2, Vps26b, Ldlrap1, Nanog, Pank4, Gm42857, Plxna2, Rapgef5, Smo, Stard3, Aqp2, Dmbt1, Zfp692, Pds5a, Zfp688, Gm13543, Kctd6

Gene set: Circrna Aqp5 Dry Eye GSE149832 1
Study: GSE149832
